Organism: Homo sapiens
Source: KEA3, L1000FWD kinase drug targets library
Content: genes that change under drugs that target the kinase (L1000)

Genes (456):
RCAN1, PLA2G2A, TENT5A, RPL37A, RTN3, PLEKHB1, HSPA13, TCEAL2, DBF4, GMPR, RASA1, CD8A, UBE2E3, ARHGAP29, ACOT7, DDX21, NRP1, PRG2, VRK1, RALGDS, DNAJB6, THY1, TNS3, BCL2L2, CCND2,
IL13RA2, RYR1, TGOLN2, HPCAL1, MDK, PLOD2, TNC, PAK1, CLTB, ATP6AP2, HSP90AA1, CD163, MMP1, RDX, GAS1, EGLN3, UFL1, OLFM1, IGSF3, EIF1AY, PRDX2, TOP2A, RBM47, NUP98, CAMK2B,
PHLDA2, FABP1, NSUN5P2, LAPTM5, CFDP1, AREG, ATP2A2, UCHL1, MUC5B, TTK, EGF, KLK5, PDLIM3, DNAJC2, ID2, CCNH, HLA-DQB1, PLXNB2, ESF1, BCAT1, APOC1, EZH2, SAMD4A, NRIP3, ACTA2,
S100A12, GPATCH2, TACSTD2, MCL1, PUM3, RHOB, SMC4, INPP4B, IFIT1, PDLIM5, SPTSSA, PLIN2, SLC26A2, STEAP1B, COL4A6, CHST15, PFKM, COL5A1, CALD1, AMFR, TCF12, NEFH, KCNE4, MX1, TNFAIP2,
DSP, CEACAM5, AVL9, UBE2D3, YWHAE, TMEM158, ILF3, PLN, MMP10, GNA11, RPP25, CYFIP2, SNX10, ITPR1, MAGI2, DAP, GPI, NAP1L3, TENT4A, AMDHD2, DLK1, F13A1, GALNT6, PURA, HSD11B2,
AK1, CPE, TNFSF4, DUSP3, POLE2, DDX3Y, CDC27, CCNA2, IGF1R, CDKN1C, TMT1A, LPP, PGK1, ASPM, KLK6, ADD3, USP15, LRRN3, XPO1, CPVL, NAA15, VDAC1, ZFP36L1, NMI, KCNMA1,
KRT6B, EPN2, CXADR, ACKR3, GATA3, NDUFAF4, CNN1, ASPN, STAT1, DPYSL3, DHRS2, TMEM47, WIF1, TIAM1, PIN1, IGHMBP2, HSPA8, MALT1, ID3, ROBO1, TRIO, SRSF7, IVNS1ABP, RPS4Y1, MTIF2,
LYZ, WDR3, NANOG, NAMPT, RTN1, GSPT1, PIGG, CD36, AHCYL2, NAP1L2, GALNT3, PRKACB, HPS5, GABPB1-IT1, CLCA2, DDR2, APLP2, EZR, CEACAM7, DAPK1, MFN1, PCTP, NDNF, SLC1A1, KLHDC2,
EPB41L3, TPD52L1, TMEM14A, IMPA2, SLC16A3, SEC63, NUAK1, TKT, TRPC1, A2M, IFI27, IRF9, ANXA3, TMEM131L, FGFR1, TPR, BECN1, FXYD6, PEG10, PDZK1, IFI16, NSUN5, MAOA, NRCAM, EGFR,
PEG3, PERP, LITAF, DNAJC7, DCP1A, PLPP1, SERPINE2, PKP1, GTPBP4, WDR12, MYH11, STK39, RGS1, INHBA, KRT16, IFI6, SULF1, ARL4C, HPGD, PRUNE2, EIF5, KLF9, PTN, TNNT1, FAS,
RAPGEF2, KIF2A, SLC1A3, GLIPR1, CFB, CKS2, GAR1, CLU, CRIM1, SCNN1A, CBLB, FLNA, JUN, TFAP2B, WNT5A, GPATCH8, ECHDC3, SFN, CA12, SKIC8, BNIP3, EMX2, PLAT, FGG, HMGCS1,
AHCYL1, COL4A5, TOP1, ABCE1, ANPEP, KRT14, GPX3, PGGHG, TSPAN7, ANKRD10, HLA-DQA1, CP, GRIA2, UCP2, TOX3, GALNT12, C3, IRS2, SCG2, XIST, TEX10, NLGN4X, XYLT1, SEMA3A, EIF2S3,
AK4, PCP4, CLPX, SFRP1, G0S2, KLK7, IRF7, FTO, SGK1, GYS1, DSG3, PHLDA1, PTGER3, SERPINA1, KRT5, HSPH1, MS4A6A, WDR7, HDAC2, CALB1, RFX5, FCN3, IFI44, FOXD1, JUND,
VEGFA, ODC1, SORL1, DMD, ISG15, PTPRD, ITGA7, COG7, TRAK1, ECHS1, ADH1B, OSBPL3, EDNRB, EFNB2, CADM1, ZFPM2, CHL1, LOX, NUSAP1, COL6A2, PRAME, CSF2RB, HSPA4L, IKBKE, BUB1B,
CRELD2, H2BC5, ALDH5A1, ZCCHC14, ZEB1, HBS1L, PPP1R12B, SPOCK1, SMARCA5, GOLM1, PAPOLA, STX8, RCL1, LTBP2, QKI, SST, APOBEC3B, PODXL, BPIFA1, NACC2, PRSS2, FLRT3, RGS5, TPSB2, SGCE,
CA11, GPX2, PRKD3, IDO1, F3, IRAK3, SPRED2, FAM13A, CLDN18, TRIB3, SPON2, TSPYL5, PRPS2, CD99, GASK1B, TLE2, S100A11, PAX8, AMIGO2, MFAP5, AKR1B10, RPL31, STAT4, SYT11, ACTG2,
ASNS, INSIG1, AXIN1, NBEA, TPSAB1, DIMT1, NDRG1, RAB11FIP2, FLNB, KCNJ2, CENPE, ZNF652, NOC3L, SH3GLB1, RASIP1, KLK10, NEDD4L, MUC4, BCL6, SORBS1, YWHAB, RETREG3, ID1, CHAC1, ADGRG6,
FOXN3, CAV1, ZMYM2, IRX5, COL5A2, COX5B, REC8, BAZ1A, UBAP2, LMOD1, MARCKSL1, TSPAN13, PLPP2, MS4A4A, TRAPPC2, KYNU, EPHB2, SPINK1, NMB, KRT6A, CMAHP, LRP4, EIF5A, IGL, IGHM,
TYROBP, TLR4, NPIPB3, SLIT2, ALCAM, TBC1D9B

Set: HCK.PIK3CG.PIM1.STK17B CPC002 HA1E 6H:BRD-K97399794-001-08-8:10
